Organism: Homo sapiens
Source: DSigDB
Evidence: expression signature from Connectivity Map microarrays

Down in HL60 cells (1):
SLC16A3

Down in MCF7 cells (6):
- LOC613037
- NPIPB11 (nuclear pore complex interacting protein family member B11)
- NPIPB3 (nuclear pore complex interacting protein family member B3)
- NPIPB4 (nuclear pore complex interacting protein family member B4)
- NPIPB5 (nuclear pore complex interacting protein family member B5)
- TRMT2B (tRNA methyltransferase 2B)

Down in PC3 cells (4):
- ATM (ATM serine/threonine kinase)
- LRP12 (LDL receptor related protein 12)
- SPAG9 (sperm associated antigen 9)
- YLPM1 (YLP motif containing 1)

Compound: melatonin
